Gene list: Delamanid_HepG2/C3A
Species: Homo sapiens
Database: Harmonizome dataset Tahoe Therapeutics Tahoe 100M Perturbation Atlas
Description: Delamanid perturbation in HepG2/C3A cell line (Tahoe Therapeutics)
Set type: drug perturbation
Association: gene-drug perturbation associations by differential expression of gene following drug perturbation
Measurement: gene expression by RNA-seq

Increased expression (100):
FN1, EEF2, SDC4, SPTBN1, AKAP12, PEG3, SAMD4A, SERPINE1, FBF1, DDIT4, FTH1, VEGFA, TNS1, BHLHE40, HIVEP2, EIF3A, ERRFI1, PTTG1IP, SMAD3, DSCAM, SORL1, CALR, EIF4B, ASPH, HOOK2,
DSPP, AFDN, MYH9, EXT1, DCBLD2, GBE1, CTSB, PLEC, AGAP1, FAT1, KDM3A, RPL3, ABTB2, KRT8, JAG1, PPP1R15A, APOA1, ATXN1, FMNL2, FAM107B, MACF1, SLC16A3, NEDD4L, ACTG1, UBR4,
IGF1R, RPL7A, IQSEC1, NFE2L1, ZMIZ1, HSPA8, FLNB, EFNA1, EIF4A2, SRRM2, SVIL, TRIO, GRB10, ADM, CLTB, GAPDH, RALY, LPP, ZFAND3, ERN1, NKD1, ITPR3, MCL1, PLOD2, ARHGAP5,
COL7A1, DTNA, HSPA9, TPT1, CAMTA1, SPSB1, CCNL2, RPL4, NACA, INTS6, SFTPA2, VCL, EEF1G, ANXA5, FNIP1, RPL23, ARHGAP9, GFPT1, DDX39B, RNF213, ACTN4, TNFRSF10B, QSOX1, RPN1, FLNA

Decreased expression (100):
- IGF2 (insulin like growth factor 2)
- SERPINA1 (serpin family A member 1)
- APOB (apolipoprotein B)
- EML4 (EMAP like 4)
- RPS6 (ribosomal protein S6)
- EHBP1 (EH domain binding protein 1)
- HSP90AA1 (heat shock protein 90 alpha family class A member 1)
- PABPC1 (poly(A) binding protein cytoplasmic 1)
- ITPR2 (inositol 1,4,5-trisphosphate receptor type 2)
- SCD (stearoyl-CoA desaturase)
- JMJD1C (jumonji domain containing 1C)
- LYZ (lysozyme)
- PLCB1 (phospholipase C beta 1)
- ITIH2 (inter-alpha-trypsin inhibitor heavy chain 2)
- PERP (p53 apoptosis effector related to PMP22)
- ITGA1 (integrin subunit alpha 1)
- VMP1 (vacuole membrane protein 1)
- TRIM26 (tripartite motif containing 26)
- MAML2 (mastermind like transcriptional coactivator 2)
- A2M (alpha-2-macroglobulin)
- ROCK2 (Rho associated coiled-coil containing protein kinase 2)
- CAMK2N1 (calcium/calmodulin dependent protein kinase II inhibitor 1)
- ACSL3 (acyl-CoA synthetase long chain family member 3)
- RPS2 (ribosomal protein S2)
- ZBTB20 (zinc finger and BTB domain containing 20)
- MBNL3 (muscleblind like splicing regulator 3)
- NAP1L1 (nucleosome assembly protein 1 like 1)
- RRBP1 (ribosome binding protein 1)
- TAX1BP1 (Tax1 binding protein 1)
- PCBP2 (poly(rC) binding protein 2)
- SOS1 (SOS Ras/Rac guanine nucleotide exchange factor 1)
- RPLP0 (ribosomal protein lateral stalk subunit P0)
- ROBO1 (roundabout guidance receptor 1)
- ATP1B1 (ATPase Na+/K+ transporting subunit beta 1)
- ARID1B (AT-rich interaction domain 1B)
- FARP1 (FERM, ARH/RhoGEF and pleckstrin domain protein 1)
- PDIA3 (protein disulfide isomerase family A member 3)
- FTL (ferritin light chain)
- PEG10 (paternally expressed 10)
- UBE2D2 (ubiquitin conjugating enzyme E2 D2)
- GMDS (GDP-mannose 4,6-dehydratase)
- ADGRG6 (adhesion G protein-coupled receptor G6)
- DENND4A (DENN domain containing 4A)
- CDK6 (cyclin dependent kinase 6)
- PTPRM (protein tyrosine phosphatase receptor type M)
- SCN9A (sodium voltage-gated channel alpha subunit 9)
- MAN1A1 (mannosidase alpha class 1A member 1)
- VPS54 (VPS54 subunit of GARP complex)
- NFIA (nuclear factor I A)
- XPR1 (xenotropic and polytropic retrovirus receptor 1)
- CST3 (cystatin C)
- SESTD1 (SEC14 and spectrin domain containing 1)
- CALM2 (calmodulin 2)
- SMAD5 (SMAD family member 5)
- GPC6 (glypican 6)
- TXNRD1 (thioredoxin reductase 1)
- PPP1R9A (protein phosphatase 1 regulatory subunit 9A)
- RPS12 (ribosomal protein S12)
- HSPD1 (heat shock protein family D (Hsp60) member 1)
- CYB5R3 (cytochrome b5 reductase 3)
- MYADM (myeloid associated differentiation marker)
- HP1BP3 (heterochromatin protein 1 binding protein 3)
- RBM39 (RNA binding motif protein 39)
- RPL10A (ribosomal protein L10a)
- PDGFB (platelet derived growth factor subunit B)
- MATN3 (matrilin 3)
- TRA2A (transformer 2 alpha homolog)
- APOH (apolipoprotein H)
- BCLAF1 (BCL2 associated transcription factor 1)
- TMEM123 (transmembrane protein 123)
- AKAP9 (A-kinase anchoring protein 9)
- PRAG1 (PEAK1 related, kinase-activating pseudokinase 1)
- SELENOP (selenoprotein P)
- ZMYND8 (zinc finger MYND-type containing 8)
- CTDSPL (CTD small phosphatase like)
- USP34 (ubiquitin specific peptidase 34)
- CADM1 (cell adhesion molecule 1)
- RAPGEF5 (Rap guanine nucleotide exchange factor 5)
- SLC6A14 (solute carrier family 6 member 14)
- APOA2 (apolipoprotein A2)
- RPL7 (ribosomal protein L7)
- PDS5A (PDS5 cohesin associated factor A)
- BMPR2 (bone morphogenetic protein receptor type 2)
- MAP1LC3B (microtubule associated protein 1 light chain 3 beta)
- ID2 (inhibitor of DNA binding 2)
- GNAQ (G protein subunit alpha q)
- NUCKS1 (nuclear casein kinase and cyclin dependent kinase substrate 1)
- MATR3 (matrin 3)
- PHYHIPL (phytanoyl-CoA 2-hydroxylase interacting protein like)
- FGL1 (fibrinogen like 1)
- RPL21 (ribosomal protein L21)
- ACYP2 (acylphosphatase 2)
- FAM135A (family with sequence similarity 135 member A)
- ASCC3 (activating signal cointegrator 1 complex subunit 3)
- PNISR (PNN interacting serine and arginine rich protein)
- SOX6 (SRY-box transcription factor 6)
- ANKIB1 (ankyrin repeat and IBR domain containing 1)
- TRAM1 (translocation associated membrane protein 1)
- NR6A1 (nuclear receptor subfamily 6 group A member 1)
- PHLDA1 (pleckstrin homology like domain family A member 1)
